Experiment: TWIST1 OE MOUSE GSE50002 CREEDSID GENE 1077 DOWN
Species: Mus musculus (genes given as human orthologs)
Database: ChEA3 benchmark signatures
Content: genes that go down after a single transcription factor is knocked out, knocked down or overexpressed (GEO study)

Genes (204):
ADAM22, ADAM8, ADGRA1, ADGRF4, ADPRH, AK5, ALDH1A3, ALDOC, ANAPC15, ANGPTL2, ANPEP, ANXA8, ARG1, ARHGEF10, ASB17, BCAT1, BCL3, BMF, BMPR1B, BSCL2, BST1, CAPG, CBR1, CCDC124, CCK,
CD14, CD24, CD9, CFTR, CHID1, COQ3, CPN1, CPS1, CRTC1, CXCL1, CXCL2, CXCL5, CYP51A1, DAP, DARS2, DCPS, DCTPP1, DDIT4, DDX19A, DHCR24, DHCR7, DNAJB9, DPEP1, DRC2, ECM1,
EDN1, EFNA1, EHF, EIF5A2, ELF3, ELMOD1, ENDOD1, EPHX1, F3, FAM171A2, FBLN2, FCAMR, FHIP1A, FNTA, FOSB, FXYD5, FZD7, GINS2, GJA1, GNB4, GNPDA2, GPC1, GPD1, GPX1, GUSB,
H1-1, H2AC4, HAVCR2, HERPUD1, HIRA, HMGCS1, HOXC5, HOXC8, IDH1, IDI1, IER3, IGFBP5, IGSF11, IL33, ING2, IRF1, IRS1, ISYNA1, ITGA5, ITIH2, KLF10, KLHL24, KLK8, KRT13, KRT14,
KRT15, KRT17, KRT19, KRT23, KRT4, KRT6B, KRT78, KRT79, KRTAP4-1, LAMB3, LGR6, LHPP, LPIN1, LSM4, MAGEB4, MAST3, MED27, METTL27, MGP, MIR23A, MIR27A, MSMO1, MSRB2, MUSTN1, MVD,
NAA60, NFKBIA, NFKBID, NFKBIZ, NPNT, NPY, NR4A2, NRG3, NSUN3, NUDT10, NUDT11, OGN, OLFML3, P4HA3, PADI6, PAM, PHLDA1, PIK3IP1, PLS3, PNRC1, POSTN, PPARG, PPBP, PPP1R1B, PTK2B,
RAB15, RANBP17, RARRES1, RBM47, REL, S100A16, S100A4, SARDH, SBSN, SCAMP5, SCGB1A1, SDC3, SEC13, SELL, SERPINB13, SERPING1, SLC25A1, SLC35E1, SLC38A4, SLC7A11, SLURP1, SMIM11, SNORA31, SNORA44, SNORD118,
SNORD35B, SNORD61, SNX7, SPARC, SPP1, SRL, STEAP3, STEAP4, STING1, SULF2, SYT11, TFAP4, TFPI, TIMP1, TMED9, TMEM100, TMEM185B, TMEM40, TNFAIP3, TNNT2, TRMT112, TSNAX, TXNIP, UBALD1, UGT1A10,
VDR, VILL, VPREB1, WDR83OS
